# BRD-K56411643_-666_MCF7_24.0_h_10.0_um

Organism: Homo sapiens
Source: Harmonizome dataset LINCS L1000 CMAP Signatures of Differentially Expressed Genes for Small Molecules
Set type: small molecule perturbation
Association: gene-small molecule associations by differential expression of gene following small molecule perturbation
Measurement: gene expression by L1000 assay

Increased expression (113):
SLC7A11, NUPR1, ABCB6, CCL5, 1060P11.3, LYN, SLC3A2, CD163, ACTA1, GRB10, G6PD, KTN1, AKR1B10, ZNF292, TXNRD1, S100P, H1-2, H2BC5, ME1, PF4, FTH1, IGF2R, ALDH3A1, ATF3, LBH,
NIBAN1, SLC7A8, PSAP, SLC6A8, SLC2A1, RRBP1, DUSP1, ARL4C, ABHD4, LAMP1, DDIT3, SAT1, TRIM16, GCLM, DDIT4, HCAR3, NQO2, ADM, PPBP, CTSL, GABARAPL1, IER5, BNIP3L, FKBP11, TNFRSF21,
H2BC8, HMGCS1, GABBR2, SLC7A7, CYP24A1, AQP9, SLC7A1, EPAS1, P3H2, ABCA1, TPP1, SLC7A5, ABCC3, IL1R2, EPHX1, PIR, AQP3, VEGFA, ARG2, FOSL1, RAP1GAP, TTN, IRS2, ASNS, BRD4,
DUSP5, TSKU, HMOX1, HPSE, SLC2A3, CD55, SQSTM1, CHI3L1, LCN2, PHLDA1, CBS, ZYX, GCLC, PCK2, WDR45, IFRD1, TKT, BTG1, HACD1, DUSP4, GADD45A, PRUNE2, NPL, UCHL1, IGF2BP3,
H2BC21, ADGRG2, RBMS1, HSPA6, BNIP3, ENO2, MUC4, KDM3A, ITGA5, ETV5, AKR1B1, PLPP3, AKR1C1

Decreased expression (96):
ADAMTS1, ADH1B, ADIRF, ASF1B, ASRGL1, ATP8B1, AURKB, C3, C7, CCNA2, CCNE2, CD200, CDC25A, CDC45, CDK1, CKS1B, CKS2, COMMD8, CXCL12, CXCL14, DCK, DCN, DSCC1, DTL, DUSP10,
EFHD1, ESR1, EVL, FANCI, FEN1, GET1, GHR, GINS1, GINS2, GPER1, GSTM3, GUCY1A1, GUCY1B1, H4C3, HAT1, HES1, HMGCS2, HOXB2, HOXC6, IFI44, IFIT1, IRX5, ISG15, KRT19, LAMP5,
LGALS3BP, LOXL1, LUM, MAD2L1, MCM10, MCM6, MGP, MPC2, MREG, MUC1, MYB, MYCBP, NAT1, NBN, NCAPD3, NET1, NNMT, NPY1R, NR2F1, NR2F2, PBK, PCLAF, PCNA, PEX11A, PIK3R1,
PPIF, PRORP, PRR15L, RRM1, SCGB2A2, SLC19A2, SLC25A14, SNRNP25, SPON1, SULF1, TGFB3, THBS2, TMEM126B, TMEM14A, TMEM47, TNFSF10, TOP2A, TPD52L1, TXNDC9, UBE2C, ZWINT
